Set: Nnmt Overexpression 3T3 Fibroblasts GSE124014 1
Species: Mus musculus
Database: Enrichr library RNAseq Automatic GEO Signatures Mouse
Study: GSE124014
Set type: genes differentially expressed between conditions of a GEO RNA-seq study

Up-regulated or higher (249):
Dpep1, Vamp5, Vgll3, Bag2, Prpf40b, Ttc3, Vdr, Clip1, Cp, Glis3, Plcl2, Wls, Hck, Vldlr, Myl9, Mfap5, Fbln1, Evi2a, Coro2b, Ift57, Phldb2, Ogn, C1qtnf3, Cth, Cdh22,
Tgfbr2, Uba5, Ddx3y, S100a16, Unc5b, B4galnt4, Aff1, Fam13c, Plekha2, Gchfr, Lox, Pi15, Podnl1, Foxf1, Rin2, Fam20a, Plk2, P4ha3, Phactr1, Clu, Babam2, Ctsk, Hlcs, Plekhg4, Rassf5,
Xpnpep3, Ccn5, Sparc, Sytl2, Masp1, Fstl1, Gm11427, Tpk1, Dgat2, Uty, Tpd52, Dhrs7, Col12a1, Fst, Mid1, Kdm5d, Aplp2, Sod3, Rhbdd1, Atp6v1a, Chid1, Aoc3, Serpinh1, Gtf2e1, Fyttd1,
Ets2, Osgin1, Col5a3, Heg1, Col1a1, Serpine2, Ptpn13, Slc38a7, Lgals8, Sec16b, Pigk, Pde4dip, Tlr5, Slc12a2, Tnik, Mgst2, Crispld2, Kcnn1, Adm, Tmem37, Abcc4, Cyp1b1, Cemip2, Fam114a1, Lpin3,
Lmo7, Herpud1, Papss2, Nfkbiz, Pdlim2, Sulf2, Col11a2, Apmap, Sumf1, Niban1, Ift172, Ndrg1, Akr1e1, Tgfbi, Dlg2, Dclk1, Pspc1, Slc7a11, Lsp1, Tlr2, Ccdc80, Trib3, Mt2, Tshz3, Naip2,
Poglut2, Cemip, Fam107b, Tmem45a, Dbt, Gart, Sorbs1, Lpl, Pltp, Cacna1a, Adamts12, Gbp9, Rnf144a, Nherf1, Slc19a1, Zcwpw1, Cdk18, Col5a2, Filip1l, Cxcl5, Slc25a17, Cryzl1, Ablim1, Spart, Hacd2,
Eif2s3y, Tbx18, Mustn1, Arhgap28, H2-DMa, Cyp26b1, Adcy1, Dlc1, F3, Plxna2, Mab21l2, Trim30a, Cblb, Celsr3, Ampd3, Fam43a, Plat, Stambpl1, Rbmyf9, Pdia5, Ptx3, Sgms1, Abcc5, Bmper, Cln8,
Elmo1, Snap47, Amacr, Arl4d, Trem2, Rab6b, P4ha2, Srpx2, Pcolce, P3h2, Tvp23b, Npnt, Pla2g12a, Hspa13, Cotl1, Hax1, Cela1, Kcnh2, Mmp16, Emb, Cdc42ep1, Sfrp2, Fibp, Anpep, Pkd2,
Snx18, Pakap, Kcnj15, Fgfr1, Pawr, Arhgef10, Ripk3, Ptp4a3, Postn, Tacc1, Slc3a2, Tiam1, Ctxnd1, Poglut1, Afap1, AIM1, Ccl9, Dctd, Mylk, Aff3, Kif26b, Anp32a, RP24-77E13.10, Hgf, Slc9a9,
Flnc, Adamtsl1, Mmp9, Ptn, Slpi, Lrig3, Sfrp1, Cdsn, Sema3c, Tmem39a, Riox2, Igdcc4, Cpox, Pop1, Pde1a, Myzap, Gpr176, Adgrg1, Kirrel3, Gtpbp6, Qtrt2, Btg3, Ifnar2, Tbkbp1

Down-regulated or lower (250):
2810025M15Rik, Ackr3, Acot9, Adgrl3, Afdn, Ago1, Aifm1, Alcam, Ammecr1, Ankrd52, Aqp1, Armcx2, Armcx3, Arxes2, Asb4, Bnc1, Atp10a, Atp11c, Atp2b4, Atp6ap1, Atp6ap2, Atrx, B3gnt5, B4galt5, Bcap31,
Bcor, Bdnf, Bex3, Bgn, Bltp2, Cachd1, Ccbe1, Cd34, Cdc20, Cdc25b, Cdca8, Cdk16, Cds2, Cenpb, Cetn2, Cflar, Clcn5, Cpe, Crabp1, Ctnnal1, Cul4b, Dennd4c, Dhcr24, Dip2a, Dlk1,
Dnaaf9, Dock7, Dock8, Dpysl3, Dsel, Ebp, Edil3, Efemp1, Efna5, Eid2, Eif1ax, Eif3i, Eif4g3, Elavl2, Emd, Eno1, Ercc1, Ercc6l, Errfi1, Etl4, Etv1, Etv4, Etv5, Ezr, Fam50a,
Fanca, Fblim1, Fbln5, Fgd1, Fgf2, Flvcr1, Ftl1, Fzd5, Gla, Glul, Gm15501, Gm4735, Gnb1, Golm2, Gpi1, Gpr149, Gpr85, Hdac1, Hmga1, Hmga1b, Hmga2, Hmgb3, Hnrnph2, Hprt1, Hsd17b10,
Htatsf1, Id2, Idh3g, Ids, Igbp1, Igf2, Inhba, Insig1, Iqgap1, Iqgap3, Irak1, Itga6, Itgbl1, Jmjd8, Jun, Kcnn4, Mpp1, Kif2c, Kif4, Las1l, Leprot, Lgr4, Lipg, Lrch2, Lrp8,
Lrrc41, Lss, Maged1, Magee1, Maoa, Mast2, Mecp2, Med12, Med14, Mfap3l, Mknk2, Morc4, Morf4l2, Mpdz, Msh2, Msln, Msn, Mtap, Myl12b, Naa10, Ncbp2as2, Ndufb11, Ngef, Nkain1, Nono,
Npdc1, Nr2f2, Nsdhl, Pam, Pcdh19, Pdha1, Pdk3, Peg3, Pgk1, Pgrmc1, Phf8, Pja1, Plau, Plp2, Pls3, Pmvk, Pola1, Prdx4, Prex2, Prkg2, Cap1, Ptp4a2, Pwwp3b, Qng1, Ralgapa1,
Rap2c, Rasa1, Rbbp7, Rbm3, Rbmx, Rcan2, Renbp, Rgma, Rgs2, Rhox5, Rlim, Rpl10, Rpl10-ps3, Rpl36a, Rpl7a, Rps2-ps13, Rps4x, Rps6, Rps6ka3, Rps6ka6, Rragc, Rtl8b, Sat1, Scml2, Sh3kbp1,
Shroom4, Slc16a13, Slc25a5, Slc6a8, Slc9a6, Smc1a, Smoc1, Sms, Sms-ps, Acat2, Socs5, Spaca6, Spats2l, Sting1, Stk39, Stxbp5, Suv39h1, Syn1, Taf1, Tbl1x, Thy1, Tinagl1, Tle1, Tmcc3, Tmem158,
Tmem164, Tmsb4x, Tspan11, Ttc7, Ttl, Tuba1a, Tubb2b, Twist2, Uba1, Ube2a, Ubqln2, Ulbp1, Uqcrh, Usp2, Usp24, Usp9x, Vbp1, Vip, Wnt5a, Ybx1, Zbed3, Zdhhc18, Zfp275, Zfp318, Zfp618
